BRD-K53901855
Homo sapiens, Harmonizome dataset LINCS L1000 CMAP Chemical Perturbation Consensus Signatures

Set type: small molecule perturbation
Association: gene-small molecule associations by differential expression of gene following small molecule perturbation
Measurement: gene expression by L1000 assay

Increased expression (238):
UBE3C, MTUS2, DUSP22, LHPP, PTGDR2, TZMP1, PRG2, TNFAIP6, ZNF430, DCUN1D2, LPAR2, FAM174C, PEX14, PGLYRP1, PLAAT2, INTS11, KXD1, MAST2, PCBP2, PAIP2B, HIC2, XKR8, EIF2D, UBA52, MPO,
MGAT4C, ELL, PRDM4, CHN2, KCNJ15, SEC14L5, AGL, PRTN3, CDC42EP2, AJAP1, TMEM184B, RPP38, LRRK1, ERBB4, SPAG7, PADI4, CPLX2, TMCC2, PIAS4, RABGAP1L, VIL1, RAB20, STAP2, ADGRG3, TLN2,
P2RX1, ZNF85, CBX7, KAT6B, PPP1R11, ECHDC2, ZNF335, CDADC1, LZTR1, EIF3L, FBRS, LSM7, CLC, SVIL, AZU1, JUP, ZNF423, KCNJ2, ZNF93, DBP, RETN, BMP2K, UGT2A3, SLC27A3, ADGRE3,
FANCI, NOL9, GLA, MIIP, UNC5B, COPE, CTRL, RTL8C, CEP162, SLC2A1, DDOST, RAPGEFL1, SLC44A1, FABP2, VAV3, SCO2, CTDP1, MOBP, KLF7, RNASE3, MTCH1, NDUFS7, LAMC1, CEP104, PRR5,
CACTIN, RPL22, PRRG4, IL17RA, UPF1, MBNL3, YJU2, LILRA2, GYPE, ACE2, PITX2, GGA1, FASTK, SRPK3, EPS15L1, SREK1IP1, SH3GL1, SYN3, PDK2, POLR3B, CD177, MMP8, GPI, MAG, RPL27A,
KLHL9, SNHG20, URB2, MYT1L, GATA6, PABPC4, MAN2A2, DFFB, ZC3HAV1, PARP6, JCAD, EVL, MS4A3, KDM4C, PDS5B, ZBTB7C, PLSCR4, SCARF1, FAM32A, HSPB1, TRMT61A, ING3, IL13RA1, NPHP4, ZNF506,
CEP43, S100A12, TUBB4B, CNOT2, SLC25A37, GMEB2, GMEB1, ATP1B4, ADAMTSL3, GYPA, IFFO1, ZNF446, PRKRIP1, PCGF3, THRA, PLA2G6, IFT74, ZNF783, ANKRD49, IGHMBP2, MTMR9, CLPS, PRDM1, CA4, DNAJC1,
SLC38A10, ADGRE2, BBOX1, CTRB2, PPP2R2B, IAPP, NAA80, PTPRD, CSF2RB, FAM50B, ZBTB39, MAP2K5, ZNF692, VPS35, MYOG, TNIP2, KANSL1L, CASC3, JUND, TLE5, ECSIT, ARHGAP22, ARID3A, BPTF, CHD1L,
EFEMP2, YARS2, C10orf95, GABRG2, CORO2B, IGF2BP1, MAU2, PTCD1, SLC2A3, AOC4P, MZB1, FLNC, KHSRP, ZNF395, IL1B, SLC35D1, PDLIM4, CLTCL1, AURKAIP1, TTLL5, TESK2, MS4A2, MAK16, UPK3A, PMAIP1,
PTP4A3, LEPROT, MORF4L2, TOR4A, AKAP8, WNT8B, TXN2, RIC8B, LLGL2, RBMS1, ASMT, ATP5MC2, SAFB2

Decreased expression (220):
EFNB3, FCN3, ABCB4, AQP6, ARHGEF5, HLA-DMA, HLA-DRB6, WIF1, ATP6V0A4, FOXI1, AHR, CBR1, CCT6A, SEC24B, HADHA, C4BPA, ARFIP1, NEDD4L, TSPYL1, BZW1, LACTB2, SMARCA5, TNFRSF1B, TTC9, CALCRL,
GRIK2, AKT1, APOH, COPS8, ABCC3, ROBO1, PGAP1, RIMS2, RAMP3, PRELID3B, FEZ1, FZD6, COASY, ASCC3, DMBT1, GOLM1, PLA1A, KNG1, RAMP2, ACSL4, GTF2H4, IRS1, FAT4, ST3GAL4, GPD2,
NXF2, ARNT2, SEPHS2, ROPN1B, PTP4A1, HYAL1, VSIG4, SRGN, ENG, RNASE1, C4BPB, SLC67A1, ATP6V0B, F3, TFCP2L1, DLX4, CFI, COL4A3, TDO2, ABCA5, METAP1, EPS8, GRIA1, FRMD4A, FAT1,
MPZL1, NAV2, SYT17, SLC35A3, HPS5, HS3ST1, GABRP, RNASE6, SAV1, PPA2, ARSJ, ACTA2, HERC2P3, EXT1, HOMER1, THAP9-AS1, SUSD4, STUM, ARHGEF9, MYO6, SRPX, DAP, ITGA10, AGFG1, SLC25A20,
KRTAP2-4, SPTSSA, SLC25A32, PRPF40A, HLCS, SLC30A9, TMEM74B, NAPG, HP, CAPZA2, BGN, PRPS1L1, SEMA4F, MTDH, CALCOCO2, PTDSS1, EMCN, UBA6, CRTAP, CDKL2, TFAP2A, PCMT1, SERPINA5, STARD7, GRB14,
MUC5B, SNX13, DPYSL2, AQP5, PEX7, RAP1GAP, DLX5, SOX10, MAP3K9, TRIM31, DECR1, ADGRF5, RAE1, IFNGR1, SEC23B, LEPR, CYP2E1, CETN3, S100A3, TM9SF2, RAB5IF, DUSP4, DLX6, RALYL, HABP2,
NAAA, KDELR2, P3H4, FN3KRP, HEY1, TOM1L1, PON1, CPNE3, TUFM, SOX5, ITIH3, HLA-DPA1, IFI44, METTL9, TSPO, ZFAND1, CAMSAP2, CSN2, ANK3, ICA1, CDK5R1, ABCG1, SVEP1, IL13RA2, COQ3,
POLDIP2, CRYZ, GMFB, PON3, ALDH3B2, CBFB, EBNA1BP2, SIM2, GPR143, LALBA, CCDC68, MECOM, TBXAS1, TWIST1, CLTA, ADH5, GAA, ZDHHC13, VWF, MAN2B1, TMEM106B, DUS2, MGP, SERPINA3, CCNA2,
TLR2, ACSL1, DISC1, FBXO22, SAR1B, GAD1, ZDHHC14, API5, HLA-DMB, LCMT1, RDH16, MUC1, SMCP, GIMAP6, GADD45A, SCPEP1, MOXD1, EMP1, PIK3C2A, NUP43
